Organism: Homo sapiens
Source: Enrichr library LINCS L1000 Chem Pert
Set type: genes differentially expressed after treatment with a drug or compound
Resource: https://clue.io/

Up-regulated or higher (97):
AASS, ADAM10, ADAMTS7, ADH5, ALG12, ARHGAP33, ATP2A3, ATP5F1D, BICD2, C11orf71, C5, CAD, CALU, CBLL1, CCKBR, CCL25, CD40, CDH3, CNMD, CYP2J2, CYP3A4, DGCR11, DPF2, DTX2, FAM234B,
FERMT2, GSAP, GUF1, H2BC8, HEMK1, HOMER2, HOXB9, IFNW1, IL13RA1, IL15, IL16, IL17RB, ITGA5, ITGA6, ITGB5, ITGB6, ITPR1, JPT2, KCTD7, KDM4A, KIAA0894, KLF9, LEPR, LMX1B, LSM14A,
MACO1, MAGOHB, MAP2K2, MARS1, MEAK7, MEIS3P1, MLEC, MNAT1, MT1G, MTCL1, MTMR7, MVB12B, MVP, NBR1, NCR3, NOTCH1, NPEPL1, NPM1, NPM3, NTRK2, PDK3, PIP, PIP4K2A, PKP3, PLXDC1,
PPFIBP2, PPP1R14B, PPP2R5B, PPP2R5C, PRAF2, PRR5, PTK2B, RAB11FIP2, RAD50, REEP4, RPA1, SNHG20, TCF12, TCP10L3, TJAP1, TJP1, TM9SF1, TNK2, WT1, ZNF132, ZNF33B, ZNF821

Down-regulated or lower (67):
- ABCF3 (ATP binding cassette subfamily F member 3)
- ADAM3A (ADAM metallopeptidase domain 3A (pseudogene))
- ADGRE5 (adhesion G protein-coupled receptor E5)
- AJAP1 (adherens junctions associated protein 1)
- ALAS1 (5'-aminolevulinate synthase 1)
- ALDOA (aldolase, fructose-bisphosphate A)
- AP1M2 (adaptor related protein complex 1 subunit mu 2)
- APMAP (adipocyte plasma membrane associated protein)
- ATP2A3 (ATPase sarcoplasmic/endoplasmic reticulum Ca2+ transporting 3)
- ATXN7L1 (ataxin 7 like 1)
- BABAM2 (BRISC and BRCA1 A complex member 2)
- BCAT1 (branched chain amino acid transaminase 1)
- CCNC (cyclin C)
- CD2BP2 (CD2 cytoplasmic tail binding protein 2)
- CD47 (CD47 molecule)
- CDC14B (cell division cycle 14B)
- CENPC (centromere protein C)
- CIB2 (calcium and integrin binding family member 2)
- CLCA2 (chloride channel accessory 2)
- CLEC1B (C-type lectin domain family 1 member B)
- CNOT6 (CCR4-NOT transcription complex subunit 6)
- COG7 (component of oligomeric golgi complex 7)
- CTSD (cathepsin D)
- CUL4B (cullin 4B)
- CYP1A1 (cytochrome P450 family 1 subfamily A member 1)
- DEPDC5 (DEP domain containing 5, GATOR1 subcomplex subunit)
- DHRS2 (dehydrogenase/reductase 2)
- DIAPH1 (diaphanous related formin 1)
- DKFZP547G183
- DNM3 (dynamin 3)
- DRAP1 (DR1 associated protein 1)
- DRD3 (dopamine receptor D3)
- EAF2 (ELL associated factor 2)
- EML3 (EMAP like 3)
- ENPP1 (ectonucleotide pyrophosphatase/phosphodiesterase 1)
- EVA1B (eva-1 homolog B)
- EXT2 (exostosin glycosyltransferase 2)
- FADS3 (fatty acid desaturase 3)
- FPGT (fucose-1-phosphate guanylyltransferase)
- GAPDH (glyceraldehyde-3-phosphate dehydrogenase)
- GH1 (growth hormone 1)
- GOLGB1 (golgin B1)
- GORASP2 (golgi reassembly stacking protein 2)
- HFE (homeostatic iron regulator)
- HLF (HLF transcription factor, PAR bZIP family member)
- HMGCR (3-hydroxy-3-methylglutaryl-CoA reductase)
- HNRNPH2 (heterogeneous nuclear ribonucleoprotein H2)
- IFNA2 (interferon alpha 2)
- IQGAP1 (IQ motif containing GTPase activating protein 1)
- NALF2 (NALCN channel auxiliary factor 2)
- NFATC4 (nuclear factor of activated T cells 4)
- NIBAN1 (niban apoptosis regulator 1)
- NUP188 (nucleoporin 188)
- PGRMC1 (progesterone receptor membrane component 1)
- PLEKHJ1 (pleckstrin homology domain containing J1)
- PLPP1 (phospholipid phosphatase 1)
- PRKACA (protein kinase cAMP-activated catalytic subunit alpha)
- PUF60 (poly(U) binding splicing factor 60)
- QTMAN (queuosine-tRNA mannosyltransferase)
- RRN3 (RNA polymerase I transcription factor RRN3)
- SLC35F6 (solute carrier family 35 member F6)
- SMARCA4 (SWI/SNF related BAF chromatin remodeling complex subunit ATPase 4)
- SOCS2 (suppressor of cytokine signaling 2)
- TMEM230 (transmembrane protein 230)
- WDR26 (WD repeat domain 26)
- ZSCAN18 (zinc finger and SCAN domain containing 18)
- ZSCAN2 (zinc finger and SCAN domain containing 2)

Set: CPC006 JHUEM2 6H-perhexiline maleate-10.0
